Mir-126 Orchestrates Oncogenic B-Cell GSE78078 1
Mus musculus, Enrichr library RNAseq Automatic GEO Signatures Mouse

Study: GSE78078
Set type: genes differentially expressed between conditions of a GEO RNA-seq study

Up-regulated or higher (250):
Gm28035, Swsap1, Tmx1, Pon3, Tspan3, Sgcb, Gtf2e1, Rnf13, Dhrs1, Apoc1, Apoo, Gimap4, Diaph2, Btnl2, Dbt, Reep5, Fbxl17, Mamld1, Fam111a, Uevld, Klri1, Extl2, Pcmtd1, Ankrd49, Gm20605,
Wfs1, Gbp7, Dpy19l4, Tmem243, Tcea1, Zfp182, Dchs1, C3, Fcmr, Fam98a, Plaur, Zfp934, Tspan4, Ncoa4, B3glct, Rnaset2b, Sik1, Zfp78, Inpp4b, Rxra, Bst1, Trcg1, Dld, Micu2, Rgs17,
Septin7, Rab21, Klrb1f, Klri2, Abca1, Lpar5, Sv2c, Chmp1b2, Tns1, Rexo2, Lrrc31, Zmpste24, Bace1, Cmc4, Magt1, Rrm2b, Nlk, Ptges3-ps, Zfp606, Cd38, Gm10163, Ctla4, Ppm1k, Fkbp9, Cd69,
Gm5464, Adgrg6, Serp1, Gm5931, Syn1, S100a4, Ulk2, H2-Q2, Tmem165, Etaa1, Styx-ps, Tlr7, Cxcl13, Itga4, Gvin-ps6, Socs3, Dipk1a, Adam10, Clca3a2, Pmp22, Zfp583, Phf6, Sema5a, Fancb, Efr3a,
Gm15737, Reep3, 1810024B03Rik, Gpm6a, Cbfb, Pgap2, Casp1, Fgf2, Dpp8, Btf3l4, Klhl41, Mrpl57, Il11ra1, Fundc1, Pou2f2, Uvssa, Klrb1b, Ifngr1, Cmah, Dlat, Ppp1r9a, Rrh, Slc25a24, Bet1, Pla2g7,
Acap2, Tmem42, Pabir2, Slc10a3, Rfk, Cul2, Nqo2, Mtmr4, Gcm1, Echdc1, Trim30b, Skp1, GM11011, Ccdc122, Zfp652, Plpp3, Capns1, Cd93, Dag1, Gm10033, Commd3, Prkar2a, Hikeshi, Ifitm2, Psmb8,
Smarca5, Rgs18, Fsd2, Rlig1, Flot1, Carnmt1, Emb, Ptbp3, Mlec, Cela1, Bmi1, Zfp677, Dock3, Purb, Cpox, Tle5, Lox, Cd47, Pacsin2, Slc6a9, Krcc1, Smim10l1, Tmem60, Tmem167, Ppp3r1,
Slamf6, Apoe, Ikbip, Ces5a, Tspan10, Crp, Samd9l, Tma7, Dock11, Ogfrl1, Fam8a1, Ankrd40, Gpr174, Atl3, Jak2, Golga7, Ly9, Chst2, Gpnmb, Sh3bgrl, Pts, Gm15185, Scp2, Eps15, Mettl4,
Rasa1, Plxdc1, Zfp217, Tmem176b, Ceacam16, Vkorc1l1, Atm, Lims1, Rab10, Pla2g2d, Kctd12, H2-M2, Ldaf1, Fabp4, Dusp22, Gvin1, Fscn1, Zfp781a, Pbrm1, Prps2, Atp6v0d2, Agpat5, Wdr38, Med14, Sri,
Gm3604, Dennd6a, Slc25a46, Fmnl2, Exoc6, Ube2q2, Il1a, Tmem50a, Cd2ap, Flvcr1, Slc29a3, Ifi203, Dynlt3, Ighd, Slc15a5, Vat1, Bank1, Arl5a, Ppt1, Alg14, Ehf, Fundc2, Tmem123, Zfp984, Zbtb18

Down-regulated or lower (250):
2310033P09Rik, 2900026A02Rik, 5830417I10Rik, Aar2, Aars1, Abl2, Abt1, Abtb2, Accs, Ackr3, Agpat4, Ammecr1l, Ankrd33b, Anks3, Ap4m1, Apba3, Arfgap1, Arfgap2, Arg1, Asns, Atf5, Atg101, Atxn7l2, BC029214, Bcl6b,
Bex3, Borcs6, Camp, Cars1, Ccdc57, Ccdc88c, Ccdc9, Cd177, Cerk, Cfap97d2, Chac1, Coxfa4l3, Ctdp1, Cystm1, D430019H16Rik, Ddit4, Ddx41, Cit, Dhps, Dhx16, Diablo, Dpp7, Drap1, Dusp16, Dusp18,
Dusp8, Eif2ak3, Eif2b2, Fahd2a, Fars2, Fbxo34, Fdps, Filip1, Fmnl3, Fth-ps2, Fzr1, Gcc1, Gm10076, GM10205, Gm10273, Gm11198, Gm11440, Gm11926, Gm11943, Gm12713, Gm13171, Gm13207, Gm13285, Gm13314, Gm13543,
Gm15190, Gm15580, Gm17981, Gm19104, Gm21992, Gm3200, Gm4149, GM43796, Gm5915, Gm6238, Gm6520, Gm6706, Gm6710, Gm7206, Gm7219, Gm7452, Gm8177, Gm8325, Gm8624, Gm9961, Gmeb2, Gstt2, Gtf3c1, Gtf3c5, Gtpbp6,
Hdac5, Hdac8, Hif1an, Hspa1b, Il3ra, Incenp, Ing4, Itga11, Kcnb1, Kcnh4, Kctd10, Khnyn, Klc4, Larp1b, Lcn2, Ldlr, Ldlrad4, Lin52, Lmbr1l, Lrguk, Ltf, Lyl1, Map1lc3a, Map9, Marchf3,
Mast2, Mcm9, Med26, Mepce, Mgat4c, Mical1, Mpdu1, Mrpl22, Mrpl9, Mrps11, Msmo1, Mthfd2, Mtmr12, Mtmr3, Mturn, N4bp3, Napa, Ncoa5, Ndrg1, Ndufb2, Nenf, Neu1, Nrf1, Ngp, Npc1l1,
Tec, Omp, Pak6, Pakap, Pbx4, Per2, Pfdn5, Phxr4, Pimreg, Plag1, Pop7, Popdc3, Ppp2r3d, Prdm10, Prkab1, Prkag1, Prpf3, Pgf, Rbm4, Rce1, Recql4, Rfx1, Rgs8, Rhox4g, Rmnd5b,
Rnf114, Rnf212, Rnf40, RP23-63O14.2, Rpl35rt, Rrp12, Rundc1, S100a8, S100a9, Sap30bp, Sapcd2, Sars1, Sart1, Sde2, Sema3e, Sertad4, Sh3bp5l, Sh3rf1, Slc24a1, Slc25a26, Slc25a33, Slc35e4, Slc7a3, Slx9, Smad2,
Snx30, Snx8, Sowaha, Spag16, Spata7, Surf6, Syna, Synj2, Taf1a, Tcp11l2, Tdgf1-ps2, Tesc, Tm4sf1, Tmem11, Tmem192, Tmem265, Trib3, Trim41, Trit1, Trp53bp2, Trpc3, Trpc5, Tsc1, Tspyl2, Tssc4,
Tuba1a, Txk, Uaca, Uap1l1, Ubxn1, Ufc1, Ulk1, Upf1, Uqcc3, Uspl1, Wdr46-ps, Wdr83, Wipi2, Wrap53, Xirp1, Yeats2, Ywhaq-ps1, Zc3hc1, Zfp184, Zfp335, Zfp821, Zfp972, Zscan18, Zscan21, Zxdc
